# IRAK4 DEFICIENCY MOUSE GSE6789 SAMPLE 680

Organism: Mus musculus
Source: KEA3, kinase perturbations GEO library
Content: genes that change after a single kinase is perturbed (GEO study)

Genes (301):
Pla2g4a Tnfrsf11b Srebf2 Gm5643 Egr1 Hivep1 Rpl22l1 Nme2 Rab8b Sephs2 Tvp23b Ugdh Hapstr1 Slc2a1 Serpinf1 Lrrc58 Angptl7 Ell2 Rnase4 GM19420 Gar1 Cav1 Zbtb18 Atf4 Hbegf
Ldha Ddit4 Gas1 Loxl1 Zfp36l2 Rapgef2 Plcb3 Rheb Smim15 Hs6st1 Sap18b Denr Clic4 Sgms2 Amotl2 Tmx1 Igfbp4 Ereg Pgrmc1 BC094435 Gpt2 Ptx3 Cav2 Col6a1 Scd2
Chac1 Mmp13 GM3601 Crlf1 Rhob Thbs4 Il11 Tnfaip6 Defa31 Rbms1 Cnih1 Rpl31 Hspa5 Adm Ptcd1 Cxcl14 Cd44 Rpl39 Pgk1 Lum Abcg2 BC005537 Chsy1 Slc30a4 Frmd4a
Col6a2 Lox Mff C1qbp Larp1 Ivns1abp Hmgcs1 Pros1 Mest Srsf6 Tm9sf2 Rplp0 Gjb2 Rrn3 Col3a1 Dstn Bcl10 Sdc4 Hoxd10 Lbr Snhg12 Myadm Abi3bp Nfe2l1 Hoxd13
Neat1 Pkd2 Srsf1 Mid1ip1 Scd1 Lgalsl Lmo7 Pbdc1 Tslp Cyb5r1 Fosl2 Thbd Gm11847 Has2 Eif2s3x Psat1 Gadd45a Jade1 Prss23 Gpc4 Cpne1 Serpine1 Ccn3 Snrnp40 Dse
Hax1 Slc25a5 Gm8203 Hoxd8 Arf6 Hoxd9 Arf4 Smim3 Dhrs3 Il1rn Ifrd1 Eif5a Ghitm Rnf150 Acsl4 Ldlr Ran Jun Noct Atxn1 Serpine2 Aspn Abracl Dennd4a Gnl3
Gars1 Rrs1 Slc7a5 Anxa1 Uap1 Acat2 Pde8a Mmp3 Ahr Mat2a Pfn1 Insig1 Fndc3b Tmem123 LOC100503721 Fbln2 Nars1 Ccn5 Colec12 Crabp2 Pdpn LOC100505062 Esyt2 Med12l Hspa9
Cnn3 Jdp2 Pycr1 Chsy3 A130040M12Rik Ctxnd1 Ywhag Ier3 Tns3 Asns Vasn Timp3 Adam19 Tmeff1 Ptgs2 Hsp90b1 Tjp1 Prkg2 Glce LOC100504949 Grem2 Vasp Fbn2 Glis3 Adamts4
Tpm4 F3 Actr3 Calr Il6st Hsph1 Serp1 Kctd9 Tnc Msmo1 Ly6e 3930401B19Rik Gm19579 Rpn1 1200015M12Rik Idi1 Spp1 Mthfd2 Dclk1 Mex3b Itm2a Manf Vgll3 Fads2 Lamp1
Dhx15 Sgpp1 Amd1 Efnb1 Mcm4 Hif1a Shisa4 Thbs2 Pkm S100a4 Dhcr7 Adam12 Mettl9 Maf Uxs1 Arpc5 Lpar1 Adam9 Kdelr1 Sgk1 Gja1 Il1rl1 Slc41a2 Crls1 Hspa1b
E430024C06RIK Gsto1 Lrrfip1 Sash1 Jcad Arfgef1 Hnrnph1 Col5a2 Spcs3 Tnfaip2 Klf6 Tcf4 Eif1a Frmd6 Cdc42ep3 Erdr1x 2310076G05Rik Cyp51 Egr2 Elovl5 Errfi1 Timp1 Snu13 Ccn1 Isg20l2
Col5a1 Postn Prnp Dennd2b F630007L15Rik Ccdc80 Coch Medag Fat4 H60a Serpinh1 Col6a3 Xist GM20309 Gpr176 Srsf7 Dkk3 Igf2 Hoxa10 Itpripl2 Cyp20a1 Actn1 Arhgap29 Gpc1 B4galt1
Ajuba
